Set: CPC014 MCF7 6H-t5247673-10.0
Species: Homo sapiens
Database: Enrichr library LINCS L1000 Chem Pert
Set type: genes differentially expressed after treatment with a drug or compound
Resource: https://clue.io/

Up-regulated or higher (21):
- USP14 (ubiquitin specific peptidase 14)
- ANKRD12 (ankyrin repeat domain 12)
- SH3BP5 (SH3 domain binding protein 5)
- NMT1 (N-myristoyltransferase 1)
- ALDOB (aldolase, fructose-bisphosphate B)
- CLN3 (CLN3 lysosomal/endosomal transmembrane protein, battenin)
- EP300 (EP300 lysine acetyltransferase)
- CD81 (CD81 molecule)
- ARHGAP28 (Rho GTPase activating protein 28)
- B3GALT1 (beta-1,3-galactosyltransferase 1)
- MBNL2 (muscleblind like splicing regulator 2)
- BNC2 (basonuclin zinc finger protein 2)
- RPAP1 (RNA polymerase II associated protein 1)
- ABCA3 (ATP binding cassette subfamily A member 3)
- METTL4 (methyltransferase 4, N6-adenosine)
- APBB2 (amyloid beta precursor protein binding family B member 2)
- ABCA1 (ATP binding cassette subfamily A member 1)
- SYNGR3 (synaptogyrin 3)
- MELK (maternal embryonic leucine zipper kinase)
- PTK2B (protein tyrosine kinase 2 beta)
- ERGIC3 (ERGIC and golgi 3)

Down-regulated or lower (11):
- ADAMTS7 (ADAM metallopeptidase with thrombospondin type 1 motif 7)
- APBB2 (amyloid beta precursor protein binding family B member 2)
- ATP5MJ (ATP synthase membrane subunit j)
- ATP6V0E1 (ATPase H+ transporting V0 subunit e1)
- BZW1 (basic leucine zipper and W2 domains 1)
- CALM1 (calmodulin 1)
- CALU (calumenin)
- FUBP1 (far upstream element binding protein 1)
- IL1R1 (interleukin 1 receptor type 1)
- MNAT1 (MNAT1 component of CDK activating kinase)
- NQO2 (N-ribosyldihydronicotinamide:quinone dehydrogenase 2)
